Organism: Homo sapiens
Source: Enrichr library RNAseq Automatic GEO Signatures Human
Set type: genes differentially expressed between conditions of a GEO RNA-seq study

Up-regulated or higher (250):
A2ML1, ABC13-47488600E17.1, ABC7-42418200C9.1, AC004019.10, AC005077.14, AC012513.4, AC016577.1, AC016582.2, AC026369.1, AC079355.1, AC131263.1, ADAMTS4, ADGRB2, ADRB3, AGO2, AIRE, AKR1C4, ALOX12P2, ALOX15, ALX4, AMY1A, ANKRD1, ANKRD18A, ANKRD20A9P, ANXA8L1,
AOX2P, AP005901.1, APOL4, ATG9B, ATP2C2, AZIN2, B3GNT6, BCL2L14, BMP3, BMS1P13, BNIP3P28, BRCC3P1, C10orf53, C1QTNF6, C3orf36, C4BPB, C9orf152, CACNG2, CAGE1, CAPN9, CCL22, CDH26, CIBAR2, CIMAP2, CNPY1,
CNTNAP2, COL20A1, COL24A1, CRIPTOP6, CSTPP1, CTAGE15, CTB-134H23.2, CTC-281F24.5, CTD-3006G17.2, CYP27C1, CYP2A6, CYP2A7, CYP2G1P, DMBX1, DNHD1, DPPA4, EIF1AXP1, ERMN, ERN2, EXOSC3P1, FAM178B, FAM194C, FAM78B, FAM9B, FBXW10B,
FCRL4, FCRL5, FKBP9P1, FOXB1, FOXP1, FUT2, GABRA3, GABRG2, GARIN2, GJB7, GLI2, GLULP4, GOLGA8F, GPRC5A, GRID1, GSDMB, GTF2IP13, HEPHL1, HERC2P3, HHLA1, HMGN2P46, HNRNPA1P40, HP, HS3ST3A1, ICAM5,
IGKV1OR-2, IGSF1, IGSF9, ISM1, ITPRID1, KCNE1, KCNJ6, KCNK6, KIAA1328, KLK2, KRT15, KRT18P59, LDLR, LIN28B, LINC00431, LRRC17, LRRK1, LSAMP, MAB21L3, MIPOL1, MROH3P, MROH7, MTCO1P28, MTUS2, MUC5B,
MYH1, MYH16, MYH2, MYH3, MYH4, MYH8, MYPN, NBPF10, NETO2, NFX1, NLRP2, NLRP8, NOC2LP1, NOG, NPAP1P2, NPTX1, NSRP1P1, NUTM2F, NXF2B, OFCC1, OLA1P2, OR2D3, OR52D1, OR7E12P, OR7E162P,
OR7E2P, OR7E59P, PCSK5, PGM5P2, PLXDC1, PMS2P11, PMS2P6, PON1, POTEC, POU2AF1, PRB3, PRKXP1, PTGES3L-AARSD1, PTHLH, RASGRF1, RBBP4P1, REL, RFX8, RGPD2, RNF212, RNF39, RP1-130L23.1, RP11-153M3.1, RP11-157L3.11, RP11-20I20.1,
RP11-252A24.8, RP11-269G24.8, RP11-290L1.4, RP11-290L7.5, RP11-392E22.9, RP11-44D5.1, RP11-460E7.8, RP11-467J12.2, RP11-47I22.4, RP11-536C10.3, RP11-560B16.5, RP11-567M21.3, RP11-57K17.1, RP11-624J6.2, RP11-6L6.2, RP11-823P9.3, RP11-844G16.1, RP3-499B10.3, RPL9P16, RPS26P21, RPS6P25, RTBDN, SACK1E, SEPTIN7P2, SH2D3A,
SH3RF2, SHISAL1, SIDT1, SKOR1, SLC22A14, SLC30A8, SLC6A14, SNX18P3, SOX2, SPACA6, SPAG8, SPDYE2B, SPINK9, SRRM5, SSX1, SSX2B, STC2, STK31, STPG4, STRA6, SUDS3P1, SYNE3, TEKT3, TEX21P, TINCR,
TMEM45A, TMPRSS9, TNFSF11, TNN, TNS4, TPRX1, TRIM31, TUBBP5, USP17L7, WEE1, WFDC13, WFDC3, WFDC8, XAGE5, XKRX, ZIK1P1, ZNF114, ZNF229, ZNF26, ZNF347, ZNF549, ZNF681, ZNF714, ZNF773, ZNF93

Down-regulated or lower (250):
A2M, ABCA3, ABLIM1, ACSL1, ACVRL1, ADAMTS1, AFF1, AKAP12, ALKBH5, ANKRD2, ANKRD33B, AP003419.11, ARL2, ARMC7, ATOX1, ATP5ME, ATP5PD, ATP6V0B, ATP6V0C, BASP1P1, BCKDK, BEND7, BMS1P7, C12orf75, C19orf12,
C1QL1, C1QTNF5, C1R, C8orf88, CALML4, CAMK1, CASD1, CBX5, CCDC146, CCDC28A, CD24, CD320, CDC42SE2, CEBPD, CERS2, CFI, CHP1, CHRDL1, CLDN3, CNDP2, CNP, COMMD8, COMTD1, COPRS, COX15,
COX5B, COX6B1, COX7A1, CPT1A, CPVL, CRY1, CSKMT, CSNK1G1, CSTF2T, CTSF, CTSO, CUEDC2, DBI, DCDC2, DENND4A, DNAJA4, DNAJC12, DUSP3, ECH1, ECI1, EDNRB, EGLN1, EIF3K, FAM107B, FAM110B,
FAM219B, FBXL4, FEZF2, FIS1, FLOT2, FTL, FZD1, GAA, GABARAP, GET3, GHITM, GIMAP5, GIMAP6, GIMAP8, GPR143, GPX1, GUCY1A1, GUCY1B1, H2BC3, HEXA, HIGD2A, HINT1, HLA-E, HPS6, HS1BP3,
HSD17B4, HSD3B7, HSPA1A, HSPB2, HSPB8, IFITM2, IPO13, ISCU, ITGA9, ITGB1BP1, ITGB8, KAAG1, KCNIP3, KCTD2, KLF11, KLHDC8B, KLHL14, LAMA1, LAP3, LHFPL6, LIPC, LRRC75A, LRRK2, LSM1, MAN1A1,
MAP3K3, MCRIP1, MDH1, MEIS3P1, MERTK, MFHAS1, MRAS, MRPL43, MRPL54, MRPS16, MTMR10, NAA38, NAAA, NDRG3, NDUFA13, NDUFB2, NDUFS8, NF2, NME3, NPNT, NPY1R, NUS1P2, PAPPA, PAPSS2, PCBD1,
PCBP2, PCDHA12, PCGF5, PID1, PIP4P2, PLA1A, PLLP, PLPBP, PLSCR4, PLTP, PNMA1, PNRC1, POC1B-GALNT4, POLDIP2, POMGNT1, PPBP, PPIF, PPP2CB, PRDX3, PRELID1, PREX1, PROM1, PRPH2, PRR13, PSAP,
PTGER4, PXDC1, RAB20, RAB24, RAB29, RAB5C, RAPGEF3, RASGRP1, RASSF4, RASSF6, RCBTB1, RFK, RNASE1, RNASEK, RP11-548K23.11, RP11-704M14.2, RP11-798G7.4, RP11-848G14.2, RP11-995C19.2, RPS28, RPS6KA1, S100A1, SAP30L, SASH1, SCMH1,
SEC14L1, SELENOP, SERPING1, SLAIN1, SLC17A3, SLC25A6, SLC35A4, SLC35F6, SLC40A1, SLC48A1, SMPDL3A, SMTNL2, SNHG32, SNN, SNX18, SNX24, SPR, SQSTM1, STAB1, STAT5A, STAT5B, STUM, SUMF2, TCTN3, TMEM140,
TMEM147, TMEM176B, TMEM200B, TMEM256, TRABD2B, TTC3P1, TUBB2A, TYSND1, UBL7, UBXN6, ULK2, UQCR11, UQCRFS1, UQCRQ, USH1C, UTY, VAMP5, VPS37D, WDR83OS, WDR91, WWC1, ZNF271P, ZNF32, ZNF428, ZNF770

Gene list: Collecting Duct Carcinoma Kidney GSE89122 1
Study: GSE89122
